Suppressors of tumorigenesis or proliferation in HMEC
Homo sapiens, BioGRID ORCS

CRISPR STOP genes (suppressors of tumorigenesis or proliferation)  have a Mageck adjusted p < 0.3 for enrichment.

Cells: HMEC (Mammary Epithelial Cell Line)
Setup: Timecourse, 11 Doublings
Phenotype: cell proliferation
Library: Human Activity-optimized genome-wide library (CRISPRn, knockout, Cas9)
Format: Pool, positive selection
Genes scored: 18162
Analysis: MaGeCK
Hit criterion: Score.1 (p-Value) < 0.3
Study: Sack LM (2018), PMID 29576454

Hits (143):
- PABIR1 (PP2A Aalpha (PPP2R1A) and B55A (PPP2R2A) interacting phosphatase regulator 1): p-Value 0.000309
- TGFBR2 (transforming growth factor beta receptor 2): p-Value 0.000309
- SMAD4 (SMAD family member 4): p-Value 0.000309
- IRF2 (interferon regulatory factor 2): p-Value 0.000309
- WDR20 (WD repeat domain 20): p-Value 0.000309
- CPO (carboxypeptidase O): p-Value 0.000309
- ITGA6 (integrin subunit alpha 6): p-Value 0.000309
- GADD45A (growth arrest and DNA damage inducible alpha): p-Value 0.000309
- TP53 (tumor protein p53): p-Value 0.000309
- SCAF8 (SR-related CTD associated factor 8): p-Value 0.000309
- CCDC6 (coiled-coil domain containing 6): p-Value 0.000309
- E2F7 (E2F transcription factor 7): p-Value 0.000309
- EP300 (EP300 lysine acetyltransferase): p-Value 0.000309
- NF2 (NF2, moesin-ezrin-radixin like (MERLIN) tumor suppressor): p-Value 0.000309
- KLF6 (KLF transcription factor 6): p-Value 0.000309
- RIC8A (RIC8 guanine nucleotide exchange factor A): p-Value 0.000309
- ZSWIM6 (zinc finger SWIM-type containing 6): p-Value 0.000874
- CDKN2B (cyclin dependent kinase inhibitor 2B): p-Value 0.00137
- ARNT (aryl hydrocarbon receptor nuclear translocator): p-Value 0.00182
- CDKN1A (cyclin dependent kinase inhibitor 1A): p-Value 0.00223
- TMOD3 (tropomodulin 3): p-Value 0.00259
- HES1 (hes family bHLH transcription factor 1): p-Value 0.00293
- ARHGEF2 (Rho/Rac guanine nucleotide exchange factor 2): p-Value 0.00409
- BPY2C (basic charge Y-linked 2C): p-Value 0.00639
- FRMD6 (FERM domain containing 6): p-Value 0.00693
- KLF7 (KLF transcription factor 7): p-Value 0.00819
- ZNF763 (zinc finger protein 763): p-Value 0.00825
- SLC31A2 (solute carrier family 31 member 2): p-Value 0.00851
- MNT (MAX network transcriptional repressor): p-Value 0.00851
- ZNF260 (zinc finger protein 260): p-Value 0.00851
- PARD3 (par-3 family cell polarity regulator): p-Value 0.00851
- C9orf85 (chromosome 9 open reading frame 85): p-Value 0.00851
- SHOC2 (SHOC2 leucine rich repeat scaffold protein): p-Value 0.00915
- AIP (AHR interacting HSP90 co-chaperone): p-Value 0.0118
- SMAD3 (SMAD family member 3): p-Value 0.0142
- ROCK1 (Rho associated coiled-coil containing protein kinase 1): p-Value 0.0142
- JRKL (JRK like): p-Value 0.0181
- ARMC8 (armadillo repeat containing 8): p-Value 0.0181
- PPDPFL (pancreatic progenitor cell differentiation and proliferation factor like): p-Value 0.019
- UMOD (uromodulin): p-Value 0.019
- CTDSPL (CTD small phosphatase like): p-Value 0.019
- BPY2 (basic charge Y-linked 2): p-Value 0.0192
- DCUN1D5 (defective in cullin neddylation 1 domain containing 5): p-Value 0.022
- TINAG (tubulointerstitial nephritis antigen): p-Value 0.0237
- CADM1 (cell adhesion molecule 1): p-Value 0.0252
- LUZP1 (leucine zipper protein 1): p-Value 0.0254
- SIX4 (SIX homeobox 4): p-Value 0.0254
- PTX3 (pentraxin 3): p-Value 0.0261
- JUN (Jun proto-oncogene, AP-1 transcription factor subunit): p-Value 0.0262
- CNOT9 (CCR4-NOT transcription complex subunit 9): p-Value 0.0272
- SP3 (Sp3 transcription factor): p-Value 0.0308
- ZNF700 (zinc finger protein 700): p-Value 0.0399
- RBMS1 (RNA binding motif single stranded interacting protein 1): p-Value 0.0404
- APBB2 (amyloid beta precursor protein binding family B member 2): p-Value 0.0432
- PAWR (pro-apoptotic WT1 regulator): p-Value 0.0433
- LDB2 (LIM domain binding 2): p-Value 0.0445
- BPY2B (basic charge Y-linked 2B): p-Value 0.0454
- HIGD1C (HIG1 hypoxia inducible domain family member 1C): p-Value 0.0603
- ZNF33A (zinc finger protein 33A): p-Value 0.0603
- IAPP (islet amyloid polypeptide): p-Value 0.0662
- DYNLT5 (dynein light chain Tctex-type family member 5): p-Value 0.0662
- SRY (sex determining region Y): p-Value 0.0662
- KGD4 (alpha-ketoglutarate dehydrogenase subunit 4): p-Value 0.0706
- NAT1 (N-acetyltransferase 1): p-Value 0.0842
- PALS1 (protein associated with LIN7 1, MAGUK p55 family member): p-Value 0.0924
- TGFBR1 (transforming growth factor beta receptor 1): p-Value 0.0949
- LRRC8D (leucine rich repeat containing 8 VRAC subunit D): p-Value 0.0949
- IMMP1L (inner mitochondrial membrane peptidase subunit 1): p-Value 0.095
- RGS21 (regulator of G protein signaling 21): p-Value 0.0969
- MEIS2 (Meis homeobox 2): p-Value 0.0989
- VSIG1 (V-set and immunoglobulin domain containing 1): p-Value 0.126
- HPS3 (HPS3 biogenesis of lysosomal organelles complex 2 subunit 1): p-Value 0.128
- SHISAL1 (shisa like 1): p-Value 0.131
- CSK (C-terminal Src kinase): p-Value 0.131
- LGALS8 (galectin 8): p-Value 0.132
- BEND5 (BEN domain containing 5): p-Value 0.14
- BLOC1S4 (biogenesis of lysosomal organelles complex 1 subunit 4): p-Value 0.141
- RBMY1B (RNA binding motif protein Y-linked family 1 member B): p-Value 0.142
- FEZF1 (FEZ family zinc finger 1): p-Value 0.146
- CCDC126 (coiled-coil domain containing 126): p-Value 0.149
- TMSB4Y (thymosin beta 4 Y-linked): p-Value 0.152
- CCNE2 (cyclin E2): p-Value 0.156
- FOXJ2 (forkhead box J2): p-Value 0.161
- GJB7 (gap junction protein beta 7): p-Value 0.161
- ATOX1 (antioxidant 1 copper chaperone): p-Value 0.161
- PATJ (PATJ crumbs cell polarity complex component): p-Value 0.174
- CDKN2A (cyclin dependent kinase inhibitor 2A): p-Value 0.174
- PRR4 (proline rich 4): p-Value 0.174
- SCRN3 (secernin 3): p-Value 0.174
- RP1L1 (RP1 like 1): p-Value 0.176
- SLC25A14 (solute carrier family 25 member 14): p-Value 0.18
- KBTBD6 (kelch repeat and BTB domain containing 6): p-Value 0.18
- ELOA (elongin A): p-Value 0.182
- SEL1L2 (SEL1L2 adaptor subunit of SYVN1 ubiquitin ligase): p-Value 0.193
- NOTCH2 (notch receptor 2): p-Value 0.193
- ANKRD26 (ankyrin repeat domain 26): p-Value 0.193
- MBD3L1 (methyl-CpG binding domain protein 3 like 1): p-Value 0.193
- TTC21B (tetratricopeptide repeat domain 21B): p-Value 0.193
- CRB3 (crumbs cell polarity complex component 3): p-Value 0.201
- ZNF326 (zinc finger protein 326): p-Value 0.201
- ASAP1 (ArfGAP with SH3 domain, ankyrin repeat and PH domain 1): p-Value 0.201
- AKAP4 (A-kinase anchoring protein 4): p-Value 0.212
- SPA17 (sperm autoantigenic protein 17): p-Value 0.215
- ZCCHC2 (zinc finger CCHC-type containing 2): p-Value 0.215
- PLP2 (proteolipid protein 2): p-Value 0.215
- HCFC2 (host cell factor C2): p-Value 0.215
- PTPN14 (protein tyrosine phosphatase non-receptor type 14): p-Value 0.215
- FOXC1 (forkhead box C1): p-Value 0.215
- HCLS1 (hematopoietic cell-specific Lyn substrate 1): p-Value 0.215
- TMEM14EP (transmembrane protein 14E, pseudogene): p-Value 0.215
- PIAS1 (protein inhibitor of activated STAT 1): p-Value 0.215
- PXDC1 (PX domain containing 1): p-Value 0.217
- LRATD2 (LRAT domain containing 2): p-Value 0.217
- ZNF485 (zinc finger protein 485): p-Value 0.217
- RBMY1A1 (RNA binding motif protein Y-linked family 1 member A1): p-Value 0.22
- EMCN (endomucin): p-Value 0.22
- CHN1 (chimerin 1): p-Value 0.221
- CLEC4D (C-type lectin domain family 4 member D): p-Value 0.222
- LPP (LIM domain containing preferred translocation partner in lipoma): p-Value 0.222
- ZNF33B (zinc finger protein 33B): p-Value 0.235
- POMZP3 (POM121 and ZP3 fusion): p-Value 0.248
- TMEM135 (transmembrane protein 135): p-Value 0.261
- DUS1L (dihydrouridine synthase 1 like): p-Value 0.261
- AMELY (amelogenin Y-linked): p-Value 0.261
- SUMO4 (small ubiquitin like modifier 4): p-Value 0.261
- PCLAF (PCNA clamp associated factor): p-Value 0.261
- TSPY2 (testis specific protein Y-linked 2): p-Value 0.261
- CLBA1 (clathrin binding box of aftiphilin containing 1): p-Value 0.261
- ZNF611 (zinc finger protein 611): p-Value 0.263
- CLEC12A (C-type lectin domain family 12 member A): p-Value 0.269
- LARP4B (La ribonucleoprotein 4B): p-Value 0.27
- IL21 (interleukin 21): p-Value 0.27
- MAGEA3 (MAGE family member A3): p-Value 0.271
- USP17L10 (ubiquitin specific peptidase 17 like family member 10): p-Value 0.271
- IL17RE (interleukin 17 receptor E): p-Value 0.271
- GATA6 (GATA binding protein 6): p-Value 0.276
- SCCPDH (saccharopine dehydrogenase (putative)): p-Value 0.276
- CCDC122 (coiled-coil domain containing 122): p-Value 0.276
- GK (glycerol kinase): p-Value 0.281
- BBX (BBX high mobility group box domain containing): p-Value 0.283
- DAZ2 (deleted in azoospermia 2): p-Value 0.283
- SVIL (supervillin): p-Value 0.289
- 285464: p-Value 0.289
